Organism: Homo sapiens
Source: DSigDB
Evidence: expression signature from Connectivity Map microarrays

Down in HL60 cells (12):
LINC00273, POLR2J4, POLR2J2, RAD23B, POLR2J3, GUSBP9, LOC100653061, UPK3BL1, GUSBP3, PCNX1, WSB1, ATXN7L3B

Up in HL60 cells (2):
LOC441155, ZC3H11A

Compound: dexpropranolol
